Organism: Homo sapiens
Source: Enrichr library LINCS L1000 Chem Pert
Set type: genes differentially expressed after treatment with a drug or compound
Resource: https://clue.io/

Up-regulated or higher (98):
ABHD3, ACOT7, ACSL3, ANXA3, ATF3, AZGP1, BAMBI, BST2, BTG1, BTG2, CADM1, CALM1, CD40, CDKN1A, CEMIP2, CHI3L1, COL11A1, CPE, CTH, CX3CL1, CXCL2, DNAJA1, DNAJB1, DSTN, DUSP5,
DUSP6, EFNB2, EGR1, EGR3, FGFR2, FOSB, GADD45B, GPM6B, H1-2, H2AC6, H2BC12, H2BC12L, H2BC21, H2BC4, H2BC5, H2BC7, H3C10, HAL, HES1, HLA-DQA1, HPGD, HSPA2, HSPA6, IER3, IER5,
IFI6, IFITM1, INSIG1, ISG15, JCHAIN, JUNB, JUND, KIF2C, KRT8, LGMN, MAGEA3, MAGEA6, MAN1A1, MAOB, MEIS2, NMU, NPTX2, NQO1, NR4A1, NR4A2, NR4A3, PEG10, PER3, PIK3R1, PMAIP1,
PRAME, PRKAR2B, PRSS21, RGS2, ROGDI, RSRP1, SCPEP1, SERPINA3, SESN1, SIK1, SLC12A2, SLC25A4, SULF1, TFAP2B, TFRC, TOB1, TUBA1A, UCP2, VNN1, VTCN1, ZFAND5, ZFP36, ZNF331

Down-regulated or lower (50):
- ADRB2 (adrenoceptor beta 2)
- AKAP8 (A-kinase anchoring protein 8)
- AKT3 (AKT serine/threonine kinase 3)
- ANP32B (acidic nuclear phosphoprotein 32 family member B)
- ARHGEF2 (Rho/Rac guanine nucleotide exchange factor 2)
- AUTS2 (activator of transcription and developmental regulator AUTS2)
- BEX1 (brain expressed X-linked 1)
- BIRC2 (baculoviral IAP repeat containing 2)
- CA12 (carbonic anhydrase 12)
- CAST (calpastatin)
- CCNB2 (cyclin B2)
- CD59 (CD59 molecule (CD59 blood group))
- CXCL14 (C-X-C motif chemokine ligand 14)
- EGFR (epidermal growth factor receptor)
- EIF4B (eukaryotic translation initiation factor 4B)
- ELK3 (ETS transcription factor ELK3)
- EREG (epiregulin)
- ERG (ETS transcription factor ERG)
- FBN2 (fibrillin 2)
- FRZB (frizzled related protein)
- GLIPR1 (GLI pathogenesis related 1)
- HOPX (HOP homeobox)
- IFRD2 (interferon related developmental regulator 2)
- IGF1R (insulin like growth factor 1 receptor)
- ITGA6 (integrin subunit alpha 6)
- KLHL9 (kelch like family member 9)
- LPAR1 (lysophosphatidic acid receptor 1)
- MALL (mal, T cell differentiation protein like)
- MAP7 (microtubule associated protein 7)
- MRPS2 (mitochondrial ribosomal protein S2)
- NRG1 (neuregulin 1)
- NUP62 (nucleoporin 62)
- PDE4D (phosphodiesterase 4D)
- PLXNA2 (plexin A2)
- PTGES (prostaglandin E synthase)
- REXO2 (RNA exonuclease 2)
- RPL27A (ribosomal protein L27a)
- RPL38 (ribosomal protein L38)
- S100A12 (S100 calcium binding protein A12)
- SERPINB3 (serpin family B member 3)
- SLC16A3 (solute carrier family 16 member 3)
- SLC7A1 (solute carrier family 7 member 1)
- SRC (SRC proto-oncogene, non-receptor tyrosine kinase)
- SUV39H1 (SUV39H1 histone lysine methyltransferase)
- SYNE1 (spectrin repeat containing nuclear envelope protein 1)
- TEX10 (testis expressed 10)
- TLCD3A (TLC domain containing 3A)
- TLR4 (toll like receptor 4)
- WIPF2 (WAS/WASL interacting protein family member 2)
- YWHAE (tyrosine 3-monooxygenase/tryptophan 5-monooxygenase activation protein epsilon)

Set: LJP006 HME1 3H-BI-2536-0.37
